CPC001 VCAP 24H-zk 164015-10.0
Homo sapiens, Enrichr library LINCS L1000 Chem Pert

Set type: genes differentially expressed after treatment with a drug or compound
Resource: https://clue.io/

Up-regulated or higher (18):
- ADGRB1 (adhesion G protein-coupled receptor B1)
- AOX1 (aldehyde oxidase 1)
- APEH (acylaminoacyl-peptide hydrolase)
- ASGR2 (asialoglycoprotein receptor 2)
- ATXN7L1 (ataxin 7 like 1)
- BAHD1 (bromo adjacent homology domain containing 1)
- BCAT1 (branched chain amino acid transaminase 1)
- CACYBP (calcyclin binding protein)
- CHI3L1 (chitinase 3 like 1)
- DNAJC2 (DnaJ heat shock protein family (Hsp40) member C2)
- DSG2 (desmoglein 2)
- FAM234B (family with sequence similarity 234 member B)
- GAR1 (GAR1 ribonucleoprotein)
- NAXD (NAD(P)HX dehydratase)
- NOTCH1 (notch receptor 1)
- OTOF (otoferlin)
- PLP1 (proteolipid protein 1)
- PLS3 (plastin 3)

Down-regulated or lower (21):
- AIF1 (allograft inflammatory factor 1)
- ALOX5AP (arachidonate 5-lipoxygenase activating protein)
- APOA1 (apolipoprotein A1)
- EFNB2 (ephrin B2)
- IL27RA (interleukin 27 receptor subunit alpha)
- INTS9 (integrator complex subunit 9)
- IREB2 (iron responsive element binding protein 2)
- ITGB4 (integrin subunit beta 4)
- ITIH4 (inter-alpha-trypsin inhibitor heavy chain 4)
- KCNMA1 (potassium calcium-activated channel subfamily M alpha 1)
- KRT5 (keratin 5)
- MARS1 (methionyl-tRNA synthetase 1)
- MSX1 (msh homeobox 1)
- NEU2 (neuraminidase 2)
- PATJ (PATJ crumbs cell polarity complex component)
- POLR2I (RNA polymerase II subunit I)
- PRDM5 (PR/SET domain 5)
- PSMD10 (proteasome 26S subunit, non-ATPase 10)
- TNFAIP8 (TNF alpha induced protein 8)
- XK (X-linked Kx blood group antigen, Kell and VPS13A binding protein)
- ZNF862 (zinc finger protein 862)
